Gene list: clioquinol-5258
Species: Homo sapiens
Database: Harmonizome dataset CMAP Signatures of Differentially Expressed Genes for Small Molecules
Set type: small molecule perturbation
Association: gene-small molecule associations by differential expression of gene following small molecule perturbation
Measurement: gene expression by microarray

Increased expression (98):
- CLGN (calmegin)
- ZFHX2 (zinc finger homeobox 2)
- ARL4C (ARF like GTPase 4C)
- TRIM10 (tripartite motif containing 10)
- CYP1B1 (cytochrome P450 family 1 subfamily B member 1)
- MT2A (metallothionein 2A)
- SLC7A11 (solute carrier family 7 member 11)
- SRF (serum response factor)
- SCN10A (sodium voltage-gated channel alpha subunit 10)
- TTLL7 (tubulin tyrosine ligase like 7)
- GNAT2 (G protein subunit alpha transducin 2)
- HFE (homeostatic iron regulator)
- FZR1 (fizzy and cell division cycle 20 related 1)
- PMAIP1 (phorbol-12-myristate-13-acetate-induced protein 1)
- SYN2 (synapsin II)
- OPLAH (5-oxoprolinase, ATP-hydrolysing)
- DOCK10 (dedicator of cytokinesis 10)
- AKR1B10 (aldo-keto reductase family 1 member B10)
- VAMP5 (vesicle associated membrane protein 5)
- B4GALT6 (beta-1,4-galactosyltransferase 6)
- KIAA0485
- APOE (apolipoprotein E)
- PI4K2A (phosphatidylinositol 4-kinase type 2 alpha)
- SH3TC1 (SH3 domain and tetratricopeptide repeats 1)
- TMPRSS15 (transmembrane serine protease 15)
- TAS2R4 (taste 2 receptor member 4)
- SWAP70 (switching B cell complex subunit SWAP70)
- VEGFA (vascular endothelial growth factor A)
- MAGEA5P (MAGE family member A5, pseudogene)
- SLC30A1 (solute carrier family 30 member 1)
- FBXO2 (F-box protein 2)
- SYT11 (synaptotagmin 11)
- CXCL8 (C-X-C motif chemokine ligand 8)
- NAA80 (N-alpha-acetyltransferase 80, NatH catalytic subunit)
- IGL (immunoglobulin lambda locus)
- RAB6B (RAB6B, member RAS oncogene family)
- PRDM14 (PR/SET domain 14)
- CYP1A1 (cytochrome P450 family 1 subfamily A member 1)
- RECQL5 (RecQ like helicase 5)
- TBC1D22A (TBC1 domain family member 22A)
- LOC644450
- KANSL3 (KAT8 regulatory NSL complex subunit 3)
- PPFIBP2 (PPFIB scaffold protein 2)
- SLC3A1 (solute carrier family 3 member 1)
- MAP2K5 (mitogen-activated protein kinase kinase 5)
- SLC43A3 (solute carrier family 43 member 3)
- DDIT3 (DNA damage inducible transcript 3)
- PCDH9 (protocadherin 9)
- COL1A1 (collagen type I alpha 1 chain)
- SLC1A4 (solute carrier family 1 member 4)
- LOXL3 (lysyl oxidase like 3)
- PCK2 (phosphoenolpyruvate carboxykinase 2, mitochondrial)
- GPR22 (G protein-coupled receptor 22)
- HMOX1 (heme oxygenase 1)
- ITGA7 (integrin subunit alpha 7)
- COL19A1 (collagen type XIX alpha 1 chain)
- CCNJL (cyclin J like)
- NUPR1 (nuclear protein 1, transcriptional regulator)
- NFATC1 (nuclear factor of activated T cells 1)
- MT1H (metallothionein 1H)
- MCFD2 (multiple coagulation factor deficiency 2, ER cargo receptor complex subunit)
- INHBE (inhibin subunit beta E)
- VLDLR (very low density lipoprotein receptor)
- CHAC1 (ChaC glutathione specific gamma-glutamylcyclotransferase 1)
- CACNG1 (calcium voltage-gated channel auxiliary subunit gamma 1)
- CRMP1 (collapsin response mediator protein 1)
- IFIT1 (interferon induced protein with tetratricopeptide repeats 1)
- MT1F (metallothionein 1F)
- MT1G (metallothionein 1G)
- SLC10A1 (solute carrier family 10 member 1)
- PNPLA4 (patatin like domain 4, phospholipase and triacylglycerol lipase)
- KRT85 (keratin 85)
- COL13A1 (collagen type XIII alpha 1 chain)
- DDIT4 (DNA damage inducible transcript 4)
- DLX2 (distal-less homeobox 2)
- TJAP1 (tight junction associated protein 1)
- ASPH (aspartate beta-hydroxylase)
- BCAT1 (branched chain amino acid transaminase 1)
- ETV5 (ETS variant transcription factor 5)
- BGN (biglycan)
- ATF3 (activating transcription factor 3)
- GAD2 (glutamate decarboxylase 2)
- FARP2 (FERM, ARH/RhoGEF and pleckstrin domain protein 2)
- MT1X (metallothionein 1X)
- MC2R (melanocortin 2 receptor)
- STMN3 (stathmin 3)
- MT1E (metallothionein 1E)
- HECW1 (HECT, C2 and WW domain containing E3 ubiquitin protein ligase 1)
- MT1HL1 (metallothionein 1H like 1)
- LTC4S (leukotriene C4 synthase)
- CD79B (CD79b molecule)
- AKAP6 (A-kinase anchoring protein 6)
- GALR3 (galanin receptor 3)
- FCGR3B (Fc gamma receptor IIIb)
- KRT38 (keratin 38)
- CAMSAP1 (calmodulin regulated spectrin associated protein 1)
- TBX3 (T-box transcription factor 3)
- RNF125 (ring finger protein 125)

Decreased expression (97):
ACYP1, ADTRP, ALG12, ARHGEF17, ARRB1, BAG4, BMP4, CCNE1, CCNL2, CD302, CDK20, CENPO, CENPT, CLCF1, CLCN6, CORO1A, DGAT1, DRC8, DVL1, FAAP24, FBXL6, FKBP10, GAN, GATA4, GPR27,
GRAMD4, H4C6, HCFC2, HS3ST3A1, IFI27, IFT140, KIAA0319L, KIFC1, KLHL28, KLK6, KREMEN2, LIME1, LIN7A, LINC00597, LMNB1, LOC730101, MAP1S, MAST3, METTL16, MFAP2, MMP15, MTERF4, MVD, MXD3, MYO1F,
NDE1, NLRX1, NOCT, NOS1AP, NPM3, NPY1R, OGDH, OR2B6, OSGIN1, PACSIN3, PCDHA5, PCDHA6, PCDHB13, PCSK7, PDLIM2, PDZK1, PDZRN3, PGR, PLA2G4C, PLEKHM2, PLEKHO2, PMCH, PMP22, POLR3D, RAD51AP1,
RAD54L2, RPL23AP32, S100A9, SETD1A, SLC12A6, SLC39A1, SLC46A3, SNN, SNX15, STK16, TIMM13, TM7SF3, TMUB2, TNFSF18, TNKS2, TRAPPC2, TRIM32, TSPO, UBQLN4, ZBTB33, ZNF41, ZNF669
